Organism: Homo sapiens
Source: Harmonizome dataset CMAP Signatures of Differentially Expressed Genes for Small Molecules
Set type: small molecule perturbation
Association: gene-small molecule associations by differential expression of gene following small molecule perturbation
Measurement: gene expression by microarray

Increased expression (97):
ABHD18, AK2, AKAP13, ALDH1A3, ANK3, ANKRD6, APBB2, APOM, ARHGAP1, ATAD5, BAG4, BCORL1, BMP8B, BTF3P12, CCP110, CDK13, CEP290, CFDP1, COL8A1, CRELD1, CYP1A1, CYP1A2, CYP1B1, DHX9, DIAPH1,
DIO2, DOK1, DUSP4, EEF1D, ERN2, FAS, FNDC3A, FOXJ3, FRS2, G6PC3, GREB1, HIPK3, HNRNPUL2, INHBA, IPO8, ITPR1, JAK3, KAZALD1, KLHL22, KLHL24, LIMCH1, LPIN2, MAFF, MAP2K3, MAP3K1,
MAP4, MBTD1, MCL1, MDM4, MED14, MOCS1, MRM1, MTAP, NBPF10, NF2, NFRKB, OSGEPL1, PACS1, PDCD2, PDLIM7, PIK3CB, PLAUR, PPP4R3B, PRDX2, PSPH, PTPRA, RASA2, SAMD4A, SENP3, SIKE1,
SIPA1L3, SKP2, SLC22A4, SLC23A2, SLC2A11, SNRPD1, STARD3, SUGP1, TAF4B, TRA2A, TREX1, TRPV1, TUBGCP3, TWF1, UBE2G2, VAV2, VIPR1, WAS, ZNF227, ZNF37BP, ZNF589, ZNF767P

Decreased expression (98):
- A4GALT (alpha 1,4-galactosyltransferase (P1PK blood group))
- ACSF2 (acyl-CoA synthetase family member 2)
- APLP1 (amyloid beta precursor like protein 1)
- ARHGEF26 (Rho guanine nucleotide exchange factor 26)
- ARID3A (AT-rich interaction domain 3A)
- AZI2 (5-azacytidine induced 2)
- BAHD1 (bromo adjacent homology domain containing 1)
- C1orf115 (chromosome 1 open reading frame 115)
- C6orf47 (chromosome 6 open reading frame 47)
- CBR1 (carbonyl reductase 1)
- CDC42EP1 (CDC42 effector protein 1)
- CDKL3 (cyclin dependent kinase like 3)
- CEBPA (CCAAT enhancer binding protein alpha)
- CENPO (centromere protein O)
- CFD (complement factor D)
- CLN6 (CLN6 transmembrane ER protein)
- CLSPN (claspin)
- CLUHP3 (CLUH pseudogene 3)
- CORO2A (coronin 2A)
- CYP20A1 (cytochrome P450 family 20 subfamily A member 1)
- CYP4F11 (cytochrome P450 family 4 subfamily F member 11)
- DDX54 (DEAD-box helicase 54)
- DSPP (dentin sialophosphoprotein)
- EGR3 (early growth response 3)
- EHHADH (enoyl-CoA hydratase and 3-hydroxyacyl CoA dehydrogenase)
- FAM30A (family with sequence similarity 30 member A)
- FBRS (fibrosin)
- FLJ22184
- GATA4 (GATA binding protein 4)
- GNB1L (G protein subunit beta 1 like)
- GPR87 (G protein-coupled receptor 87)
- GTF3C5 (general transcription factor IIIC subunit 5)
- GUSBP3 (GUSB pseudogene 3)
- H3C2 (H3 clustered histone 2)
- HDAC4 (histone deacetylase 4)
- HSD17B1 (hydroxysteroid 17-beta dehydrogenase 1)
- HTR1E (5-hydroxytryptamine receptor 1E)
- IL15RA (interleukin 15 receptor subunit alpha)
- IRF7 (interferon regulatory factor 7)
- IRF9 (interferon regulatory factor 9)
- IRX5 (iroquois homeobox 5)
- ITGA3 (integrin subunit alpha 3)
- KATNIP (katanin interacting protein)
- KDM8 (lysine demethylase 8 (putative))
- LAMB1 (laminin subunit beta 1)
- LIME1 (Lck interacting transmembrane adaptor 1)
- LOXL1 (lysyl oxidase like 1)
- LSM14B (LSM family member 14B)
- MAGOHB (mago homolog B, exon junction complex subunit)
- MAP1S (microtubule associated protein 1S)
- MAP6D1 (MAP6 domain containing 1)
- MAP9 (microtubule associated protein 9)
- MCOLN1 (mucolipin TRP cation channel 1)
- MEIS1 (Meis homeobox 1)
- MORC3 (MORC family CW-type zinc finger 3)
- MT1H (metallothionein 1H)
- MYL5 (myosin light chain 5)
- NABP2 (nucleic acid binding protein 2)
- NACA2 (nascent polypeptide associated complex subunit alpha 2)
- NLRX1 (NLR family member X1)
- NSUN3 (NOP2/Sun RNA methyltransferase 3)
- PALM (paralemmin)
- PDE6B (phosphodiesterase 6B)
- PES1 (pescadillo ribosomal biogenesis factor 1)
- PGP (phosphoglycolate phosphatase)
- PHACTR4 (phosphatase and actin regulator 4)
- PMP22 (peripheral myelin protein 22)
- PPP2R3B (protein phosphatase 2 regulatory subunit B''beta)
- PSKH1 (protein serine kinase H1)
- RAD54L2 (RAD54 like 2)
- RAPGEFL1 (Rap guanine nucleotide exchange factor like 1)
- RHPN1-AS1 (RHPN1 antisense RNA 1)
- RPS17P5 (ribosomal protein S17 pseudogene 5)
- SEC22A (SEC22 homolog A, vesicle trafficking protein)
- SEMA4A (semaphorin 4A)
- SEZ6L2 (seizure related 6 homolog like 2)
- SLC25A28 (solute carrier family 25 member 28)
- SLC2A8 (solute carrier family 2 member 8)
- STBD1 (starch binding domain 1)
- TGFBRAP1 (transforming growth factor beta receptor associated protein 1)
- TIGD6 (tigger transposable element derived 6)
- TMPRSS4 (transmembrane serine protease 4)
- TMUB2 (transmembrane and ubiquitin like domain containing 2)
- TNS2 (tensin 2)
- TRMT13 (tRNA methyltransferase 13)
- TUT1 (terminal uridylyl transferase 1, U6 snRNA-specific)
- UAP1L1 (UDP-N-acetylglucosamine pyrophosphorylase 1 like 1)
- UBQLN4 (ubiquilin 4)
- UNC119 (unc-119 lipid binding chaperone)
- USP36 (ubiquitin specific peptidase 36)
- WBP2 (WW domain binding protein 2)
- ZCWPW1 (zinc finger CW-type and PWWP domain containing 1)
- ZFP30 (ZFP30 zinc finger protein)
- ZNF571 (zinc finger protein 571)
- ZNF574 (zinc finger protein 574)
- ZNF668 (zinc finger protein 668)
- ZNF696 (zinc finger protein 696)
- ZNF76 (zinc finger protein 76)

Set: 5213008-898
